# BRD-A23689620_Avermectin B1a_MCF7_24.0_h_10.0_um

Organism: Homo sapiens
Source: Harmonizome dataset LINCS L1000 CMAP Signatures of Differentially Expressed Genes for Small Molecules
Set type: small molecule perturbation
Association: gene-small molecule associations by differential expression of gene following small molecule perturbation
Measurement: gene expression by L1000 assay

Increased expression (83):
1060P11.3, ABAT, ARHGEF2, ARNT2, ASS1, ATF3, ATP2A2, AZGP1, CASP10, CAST, CBS, CD40, CD55, CD93, CDKN1A, CHAC1, CLCA4, COL11A1, CPE, DDIT3, DDIT4, DEFA5, DOK5, DUOX2, DUSP4,
EPAS1, FCGBP, GADD45A, GREM1, H2AC6, H2BC8, HES1, HMOX1, IER5, IFRD1, KLK10, KRT23, KRT81, KYNU, LCN2, LXN, MAFF, MAST4, MME, MMP1, MT1F, MT1G, MT1H, MT1X, MUC2,
NCAM1, NFIL3, NIBAN1, NMU, NT5E, OLFM4, PCK2, PCSK1, PDGFD, PECAM1, PLA2G2A, PNOC, PRUNE2, PSAT1, QPCT, RARRES1, RGCC, RND3, ROBO1, RRAS2, SARS1, SGK1, SLC38A2, SNAI2, SPON2,
SST, ST6GALNAC5, TFPI2, TSC22D3, VEGFA, WARS1, YARS1, ZFPM2

Decreased expression (61):
ASF1B, ATP6V0E2, AURKA, BIRC5, BST2, CA12, CCNA2, CD52, CDC25A, CDK1, CXCL13, CXCL14, DHFR, DHRS2, DLGAP5, DTL, EBP, FASTKD5, FEN1, GAS2L1, GINS2, GSTP1, H2AX, HPGD, HPRT1,
HSPA14, IMPA2, INSIG1, KIF20A, LAGE3, LBR, LIG1, LTF, MCM10, MSX1, NEK7, NHERF1, NQO1, PCLAF, PCNA, POLE2, PPIF, RBBP7, RFC2, RRM1, SELENOP, SFN, SFTPA2, SFTPB, SNRNP25,
SNRPB, SRSF3, STMN1, SUV39H1, TMEM14A, TOP2A, TRIP13, TUBB, TUBB4B, TYMS, ZWINT
